Organism: Homo sapiens
Source: Enrichr library RNAseq Automatic GEO Signatures Human
Set type: genes differentially expressed between conditions of a GEO RNA-seq study

Up-regulated or higher (250):
AADAT, ABCB11, ABCB4, ABHD17AP6, AC055876.1, ACVR2A, ADAMTS20, ADARB2, ADGRB1, ADGRL3, AGPAT5, AMOTL2, ANKRD20A2P, ANOS1, ARHGAP36, ARHGEF5, ASCL5, AZIN1, BAMBI, BCHE, BMI1, BMS1P7, BRINP3, BTC, BX842568.2,
C1QL4, C8orf48, CA10, CACNA1H, CACNA2D1, CALCRL, CAV2, CCER2, CCT3, CCT4, CDK5R1, CENPV, CHD7, COCH, COL11A1, COL22A1, COL9A1, CSMD3, CTHRC1, CTNNAL1, CXXC4, CYP39A1, CYP7B1, DGKE, DNAJA1,
DPY19L2P4, DRAXIN, EFNA2, EIF3H, ELAPOR2, ELFN1, ENPP2, EPB41L4B, EPHB2, FAM218A, FAM89A, FANCL, FIP1L1, FLRT3, FOXN2, FREM3, FRRS1L, GALNT13, GCK, GDPD2, GFRA1, GLDC, GNAI1, GNPAT, GPR139,
GPR153, GPR85, GRHL1, GRIA4, GRID2, GUCY1A1, GUCY1B1, H2BC27P, H2BC5, H4C11, H4C3, HAS2, HAUS6, HMGB2, HMSD, HOPX, HSF2, HSPD1, HSPE1, ILDR2, INAVA, IRX2, ITM2A, KCND2, KIFAP3,
KLHL8, KLRC2, KLRC3, KLRC4, KLRC4-KLRK1, LAPTM4B, LBR, LGALSL, LHFPL3, LINC03124, LNX1, LRRN3, LUZP2, MACROH2A2, MAD2L1, MANEA, MAP2, MARCKSL1, MB21D2, MDFI, MED30, MEIOB, MKRN3, MMP16, MPDZ,
MRPL18, MSANTD3-TMEFF1, MSMO1, MTSS1, NAALAD2, NBPF4, NBPF6, NCALD, NFIB, NKAIN1, NKAIN4, NMU, NT5E, NUDCD1, NUP133, NXPH2, OCA2, OLIG1, OSR1, OXR1, PABPC4L, PACC1, PAX3, PBX3, PCDH10,
PCDH15, PDGFRA, PELI1, PLAAT1, PLEKHF2, PLPPR5, POU3F1, PPAT, PRKCZ, PROM1, PSIP1, PTMA, PTN, PWWP3B, RAB27B, RAD21, RAD23BP1, RALGPS2, RANBP6, RASL11B, RASSF10, RASSF2, RCOR2, RIMBP3C, RNF139,
RNF175, RNF182, RNF2, RO60, ROBO1, RP11-277P12.6, RP11-463D19.2, RP11-478C6.6, RP11-6L6.2, RP4-668E10.3, RPE65, RPL30, RPS20, RPS3A, RPS6, RUMY3, RUNX1T1, SCN3A, SCN9A, SEL1L3, SEMA3A, SEMA6C, SERPINE2, SET, SFRP1,
SFRP2, SGCE, SGCZ, SH3D19, SINHCAF, SLC1A1, SLC22A3, SLC35F1, SLC6A15, SLIT2, SMOC1, SOWAHC, SQLE, SRGAP2B, SRGAP2D, STMN4, SYT6, TBC1D14, TBPL1, TCP1, TKTL1, TMEFF2, TMEM131L, TMSB15A, TNFRSF21,
TRIB1, TRIQK, TRPC4, TSPYL5, TTI2, TTK, TUBB2B, TUSC3, UBB, VAT1L, VCAM1, VSTM2B, WASF1, WLS, WNT7B, WSCD1, XYLT1, ZBTB6, ZIC3, ZNF22, ZNF286B, ZNF518B, ZNF560, ZNF678, ZNF732

Down-regulated or lower (250):
RHBDF2 FMOD CH17-478G19.2 CFB FAM43B DNAI3 MYRIP UNC79 TMSB4XP6 ITIH4 FCGR2C TRIP6 LAMB2 ASLP1 XKRX KCNC3 SFI1 PCDHGC5 VPS37B MT-CYB KIAA1671 RP11-114H24.2 ECM2 MZF1 ABCA7
CIMAP1A KCNC2 SYPL2 KLF4 ACOX2 MRO ZFHX3 ARRDC5 UBXN11 C1S FAM78B NAIP STOM SLC6A13 CLVS2 PRMT8 CDKN1A SIK1 MVP ADAMTSL4 DGLUCY ZFP36 FMN1 DHRS3 ICAM5
PCDHGA10 LOC100421166 DNAH9 GPR68 MT-ND1 FOSB TBR1 PCDHB12 UHRF2P1 ABCC8 PCDHGB9P DDR2 KLF9 NPTX2 THBD DHX58 TMT1B RP11-206L10.2 MTRNR2L8 ELOVL2 NHSL3 RAB36 HLA-E EML6 RP11-10G15.4
HPS1 GLI1 AC009487.6 ATP6V1B1 ENKUR SLC7A8 SQSTM1 RREB1 DOK3 RP11-686D22.7 OCLN STAT6 PHKA1 SLFN13 FP325331.1 SHFL PCDHB13 RP1-261D10.1 AK4 CEMIP CYBRD1 FNDC10 ZBED3 RTEL1P1 PITX1
MUC20P1 U51561.1 ATF7 CELF6 GABRA4 ITIH3 MAP3K9 AC104651.3 FOXRED2 MT-ND5 MRPL37P1 UNC13A AC060834.2 RELL2 TRIM38 SHANK3 HDAC10 EP400P1 CHGA CTDSPL TMT1A AC096921.2 P2RX6 IGF2BP1 RBPMS2
BOC TPCN1 SLFN12 MT-ND2 AF011889.5 PRR34 DENND6B AC002310.11 SLCO3A1 RP11-686D22.3 L3MBTL4 RGL4 PCDHB11 RP3-340B19.5 SESN2 MESTP1 GS1-124K5.10 C11orf87 ABCA8 AC005154.7 ONECUT1 DOK5 RP3-408N23.4 RPH3A CHD5
MBD6 RP11-106M3.2 SULT4A1 PLEKHM1P1 CLEC18C SHOX2 PLEKHN1 SPTBN4 CHIT1 AP000347.2 RP11-98J23.1 RP5-966M1.6 RP11-974F13.5 PHYKPL RP11-848G14.5 DNAAF3 ANKRD53 ABTB3 KCNS2 RGS1 RP11-40A7.2 MAPK11 SHANK1 PDLIM4 CRISPLD2
ALPK3 BSN SLC12A5 CPLX2 OR5BK1P HOXC6 MUC5B FTH1 UBA7 TRPA1 TUBGCP6 PLXNB2 ANKHD1-EIF4EBP3 GPR26 DDX3P1 SHISA6 ASB16 CIITA RASL10A UNC13D ASPHD1 ICAM1 MRPS18AP1 ATP6V0E1P1 STXBP5L
ZDHHC4P1 TRIM22 PPP1R26P1 HLA-DRB4 OCEL1 SIRPB2 FZD7 CD109 LMLN GAS2L2 ADA2 MT-ND4L MAP3K6 ACACB SIPA1L1 PHF21B TBC1D3L GARIN1B NRN1 ENTPD2 RP11-793H13.10 PCDHGA12 CTD-2301A4.3 MUC6 RAB43
FGD2 IQSEC3 NTNG2 RFX4 MKX KCND1 KNDC1 TRIM56 RP4-740C4.5 DEPP1 AC009120.3 TBC1D22A GDF15 SYT2 HSD17B14 RAB24 GPX8 TK2 SYNDIG1L PTPRN ULK4 BCL3 MYOF GAS2L1 MYH11

Gene set: 3K27M Cooperates Pdgfra Gliomas GSE95169 2
Study: GSE95169
